Bisphenol A-610 mg/kg in Corn Oil-Rat-Kidney-1d
Rattus norvegicus, Enrichr library DrugMatrix

Set type: genes differentially expressed in rat or human cells and tissues after a compound
Resource: https://ntp.niehs.nih.gov/drugmatrix/

Up-regulated or higher (292):
Abhd17c, Abhd8, Abtb2, Acaa2, Acsl3, Acsl4, Acsm2, Acss2, Acyp1, Adamts1, Adi1, Adora3, Auh, Agxt2, Aif1, Ak3, Akap4, Akr7a3, Alb, Alpk3, Anapc2, Ankrd13c, Apcs, Apoo, Araf,
Arf4, Asic3, Asxl1, Atp1b1, Atp1b3, Atp2b1, Atp5f1a, Atp5mc3, Atp6ap2, Atp6v1f, Baat, Banf1, Baz1b, Bcap31, Btg2, C1h11orf58, C1qbp, Ca2, Camk2n1, Capn15, Cav1, Ccl6, Cd63, Cd74, Cdc42,
Cdkn2c, Cdv3l1, Chd1l, Chpt1, Chst10, Cideb, Clcn1, Clp1, Clta, Clybl, Cmpk1, Comt, Crtap, Cryz, Csrp1, Cxcl16, Cxxc5, Cyp4a8, Dapk1, Ddc, Ddx24, Decr1, Depp1, Dgkg, Dhtkd1,
Dlat, Dnajc8, Dstn, Dusp2, Dusp7, Dync1i2, Dynll2, Eif3h, Ephx1, Esd, Ethe1, F3, Faap24, Fads1, Fars2, Fastkd2, Fbln5, Fhl1, Fkbp1a, Foxa3, Foxn3, G0s2, G6pc1, Gadd45a, Gal,
Galnt11, Gc, Gclm, Gdi2, Ghdc, Gldc, Glmp, Glod5, Glul, Golga7, Gpha2, Gpx3, Gsr, Gsta3, Guk1, Hadh, Hand1, Hao2, Hddc3, Hibadh, Hmga2, Hnmt, Hnrnpa1, Hp, Hrg,
Hsbp1, Ibsp, Id3, Idi1, Igfbp3, Il33, Inhbe, Inmt, Isg20l1, Ivns1abp, Jun, Katnbl1, Kcna2, Kiaa1191, Klhl22, Kmo, Kmt2b, Kti12, Lage3, Lamp1, Lamp2, LOC103690178, LOC302085, LOC690109, Lrpap1,
Lsm5, Lypla2, Lyplal1, Maf, Mag, Mapk14, Med1, Mgat3, Mgp, Micos10, Mlycd, Mmp2, Mrfap1, Mrps30, Mrps5, Mterf4, Mtmr2, Mtrf1l, Mtss1, Napa, Nat8f3, Ndel1, Ndufb11, Ndufb8, Ndufs7,
Nipsnap1, Nlgn2, Nme2, Npc2, Nptxr, Odc1, P2rx2, Pabir1, Palm2akap2, Papss1, Pbld1, Pcbp1, Pcca, Pck1, Pcmtd2, Pcsk7, Pecr, Perp, Pex13, Pip5k1c, Pkd2, Pklr, Pld2, Plpbp, Plpp3,
Plpp6, Pmp22, Pnrc1, Pola2, Pon2, Popdc2, Ppargc1a, Ppm1f, Ppp2ca, Ppp2cb, Ppp4r3a, Prlr, Psma1, Pum2, Rai14, Rbm39, Rdh16, Rfc2, RGD1564906, Rida, Rnasek, Rps5, Rrp7a, S100b, Sars1,
Sc5d, Scn4a, Sdcbp, Sec23b, Secisbp2l, Selenop, Serpini2, Sert1, Shmt2, Slc25a45, Slc29a3, Slc35b2, Slc37a4, Slc3a1, Slc4a4, Slpi, Smad5, Smc3, Smim8, Snw1, Snx3, Sod1, Sostdc1, Spag9, Sparc,
Spon2, Spp1, Spp2, Ssna1, Suclg1, Sult1e1, Tacr1, Taf4, Tagln, Tardbp, Tent4b, Timm8a1, Tln2, Tmem150a, Tmem50a, Tnf, Tnfsf12, Tomm22, Tpd52l2, Tpm4, Tpp1, Tpt1, Tram1, Trappc13, Tsc22d1,
Tsc22d4, UGT1A6, Upb1, Uqcrc2, Usp2, Usp5, Vamp2, Vdac2, Vdac3, Vdr, Vegfa, Vipr1, Vmp1, Vps51, Zc3h15-ps3, Zfp36l1, Zmynd8

Down-regulated or lower (308):
Slc2a5, H1f0, Cyp2e1, Ephx2, Tln1, S100a4, Slc19a1, Slc6a18, Ubxn6, Anpep, Sertad1, Rpl32, Slc22a18, Manbal, Rack1, Rpl6, Kansl3, Mrpl15, Mrpl17, Ndufa10l1, Selenof, Rnf10, Cox7a2l, Uso1, Mal2,
Ammecr1l, Rps10, Dus1l, Sumo3, Rpl10a, Isyna1, Acta2, Cops9, Mcrip2, Gsta2, Ldha, Cox17, Apoe, Atp5mc2, Tbca, Cmbl, Ubl3, Khk, Mgst1, Vps29, Lrp2, Plpp2, Rpl23, Ran, Prelid1,
Psma6, Lsm14a, Tubb4b, PTHR1, Rab17, Tmem14c, Cops4, Xylb, Hikeshi, Osgin1, Mrps35, Erlin1, Grn, Mrps25, Eif5, Rpl12, Rps3a, Ciao2a, Rab11b, Uqcrh, Pals1, Mgat4b, Mrpl28, Pdcd6ip, Tmed7,
Rpl10, Ctsh, Abcb10, Ldhb, Pyroxd2, Cltrn, Aadat, Tgoln2, Enpep, Crat, Ppp1r1a, Tollip, C18h18orf32, Umod, Pan3, Dpp7, Ybx1, Dao, Thada, Tmed10, Rtl8a, Txn1, C5h1orf210, Rps6, Ywhah,
Tmem256, Ube2r2, Fibp, Tuba1b, Cox7b, Bnip3l, Mpc1, Wdr12, Cln6, Defb1, Scnm1, Epcam, Ren, Slc22a12, Tmem223, Mrps33, Hnrnpm, Srsf5, Snapin, Ndfip1, Psme2, Gstp1, Puf60, Adprs, Eif3g,
Pttg1ip, Psmb7, Pfdn5, Folr1, Sesn1, Fbh1, Cox14, Sptbn1, Samm50, Mpp1, Sae1, Rps15, Arpc1a, Msrb1, Ezr, RT1-Da, Itpa, Wfdc2, Tst, Tcp1, Gatm, Macrod1, Psmb4, Rps19, Scoc,
Atp5f1c, Dpp4, Gnb1, Atp5mf, Mbd3, Pip4k2c, Klc4, Gatad1, Eif2s1, Atp5mc1, Psme1, Pts, Stmp1, Cbx6, Bzw1, Sdhb, Clpp, Anxa1, Aspa, Gbe1, Fbxo22, Uqcc2, Mrpl16, Septin4, Mat2b,
Amfr, Usp3, Nedd8, Acadvl, Pacc1, Ccni, Rin2, Psme4, Cdc50a, Gclc, Eci3, Hspa8, Psmb10, Exosc4, Bri3, Serf2, Manba, Calml4, Tff3, Eef2, Btf3, Rbis, Grpel1, Pnp, Fahd2a,
Cxcl12, Nap1l4, Naxd, Cope, Cox5a, Igfbp5, Immt, Use1, Ggh, Psmc2, RGD1561181, Ncbp1, Mrps7, Dnttip2, Bex3, Tmem126a, Espn, Prph, Abhd14a, Hsd11b2, Pah, Aspg, Mcee, Rnpep, Rps17,
Rbm8a, Ap2m1, Ucp2, Atp6v0b, Bach1, Nek7, Lyz2, Map4k3, Atp6v1c1, Rbpms, Clcnka, Psma5, Slc22a2, Ndufv2, Oplah, Atp6v1h, Babam2, Gk, Ppp1ca, Dnpep, Mtarc2, Mtch2, Acy1, Atp5po, Cyb5a,
Prodh2, Rab11a, Acat1, Kgd4, Mrpl53, Cndp1, Bsg, Bloc1s2, Cisd1, Nit1, Rpl35a, Anapc11, Atp6v0e2, Ndufs2, Plcg1, Rab29, Fth1, Park7, Nherf1, Casr, Lamtor1, Pdzd11, Gng13, Fbxw5, Akt2,
Acadl, Rps11, Hspe1, Psmd13, Coa5, Eef1b2, Cdh1, Nudt4, Pgap6, Tmed2, Txndc12, Sephs1, Sar1b, Alas2, Bckdhb, Itm2c, Ces1c, Fxyd2, Slco1a8, Rpl39, Yrdc, Haao, Prdx2, Urod, Sypl1,
Psmb3, Nnt, Rpl21, Cpt1a, Egf, Slc25a4, Fam120a, Cpq
